Set: Doxylamine
Species: Homo sapiens
Database: Enrichr library LINCS L1000 Chem Pert Consensus Sigs
Set type: genes differentially expressed after treatment with a drug or compound
Resource: https://maayanlab.cloud/sigcom-lincs/#/Download

Up-regulated or higher (246):
ACAT1, ACYP1, ADGRL2, ADH1B, ADRB2, ALDH5A1, ALPL, ANKRD17, AP1S2, ARG2, ARHGEF3, ARMC1, ASPN, ASXL2, ATP6V1C1, BCAT1, BUB1, CADPS2, CALML5, CAPN6, CCNA2, CCNB2, CCNE1, CD27, CD8A,
CDC7, CENPN, CHEK1, CLIC3, CNN1, CNN3, COL5A2, COLEC12, COPS5, COPS7A, CORO1A, CPE, CRCT1, CST7, CTBP2, CTPS1, CXCL14, CXCL5, CYB5A, CYCS, DAAM1, DEFB4A, DHCR24, DIPK1A, DLGAP5,
DNA2, DONSON, DPYSL2, DSG1, DSG3, DUT, E2F5, E2F8, EFEMP1, EIF1AX, EML1, EMP2, EMX2, ENAH, ENC1, ENOPH1, EPHX3, ERH, EXOC5, FABP5, FAM120A, FBXO5, FKBP11, FNBP1, FOXG1,
FOXN3, G3BP1, GCH1, GGH, GNAS, GPNMB, GPRC5A, GSTA4, GZMH, HACD3, HDGFL3, HLA-DQA1, HLF, HNRNPF, HOPX, HSPA2, HSPH1, ID3, ID4, IDH2, IFRD2, ISOC1, IVL, JPT1, KCNN2,
KIF11, KIF15, KIF18A, KIF23, KLF4, KLHL7, KLHL9, KPNA2, KRT16, KRT6A, KRT6B, L1TD1, LAMP3, LCK, LDB2, LGALSL, LGR5, LMO3, LRRC17, LYN, LYPD3, MAFB, MANSC1, MCOLN1, MEF2C,
MLF1, MMP10, MNAT1, MRPS16, MSH2, MTERF3, MTHFD1, MYH10, NAP1L3, NCK1, NCS1, NEBL, NEDD9, NFATC3, NPM1, NR2F6, NSL1, NUAK1, NUDT11, NUP153, NUP85, OGN, OXA1L, P3H2, PALMD,
PAPSS2, PBK, PBX3, PDLIM2, PDLIM3, PDZRN3, PEG3, PGAM1, PI3, PIK3C2B, PITPNC1, PKP1, PLEKHJ1, POLE2, POLR2I, PPP1R3C, PRKCH, PSMA6, PTPN4, PUDP, PUS7, RAB23, RAC2, RAD51, RAD51AP1,
RAD51C, RFTN1, RGS4, RHCG, RIMS3, ROBO1, RPL39L, RRS1, S100A10, S100A7, S100A9, SAMD4A, SCEL, SEC14L1, SEPHS1, SERPINB3, SERPINB4, SFTPD, SGPP1, SHCBP1, SLC16A1, SLC6A14, SLURP1, SMC1A, SORBS3,
SPC25, SPINK5, SPRR1A, SPRR1B, SPRR2B, SPRR3, SRM, SRPK2, SRSF1, ST6GAL1, SWAP70, TAF9B, TARBP1, TCF4, TDP1, TDP2, TGFB2, TIMM13, TLR4, TM4SF1, TMEFF1, TOR1A, TOX, TPD52, TPSB2,
TRIM29, TRIM37, TSPAN7, TTF2, TUBA1A, TUBB, TUBB3, TUBB4B, TXNDC9, UBE2C, UBE2E3, UBE2G1, USP13, USP7, WSB2, YEATS4, YME1L1, ZBTB1, ZNF106, ZNF589, ZNF638

Down-regulated or lower (248):
AAMDC, ABCB6, ABCC3, ACAN, ACKR3, ACSM3, ADAM28, ADAM9, AGT, AKR1C2, ALOX5AP, ANXA10, AQP1, AREG, ARMCX3, ARMCX6, ASNS, ATF3, ATP2B1, ATP8B1, AZU1, BAD, BBX, BPI, BSG,
BST2, BTG1, C3, CA12, CA2, CASP1, CASP2, CCNB1IP1, CCR7, CD300A, CD46, CD55, CD69, CDC20, CDC45, CDCP1, CDKN1A, CFB, CHI3L1, CLC, CLEC5A, COXFA4, CPM, CREB3L2, CREG1,
CRYAB, CTSB, CTSL, CXCL10, CXCL8, CYFIP1, DDIT3, DDIT4, DDX3Y, DEFA4, DENND2D, DHRS7, DIP2A, DNAJA3, DSE, DUSP5, ECI1, EIF1AY, EIF5A, ELOVL5, EML3, ENPP4, EPHA3, EPPK1, EPS8,
F13A1, FADS3, FBLN5, FBXW12, FCGBP, FHIT, FKBP2, FOLR1, FOSL1, FOSL2, FSCN1, FTH1, FXYD5, G6PD, GAB2, GABRE, GADD45A, GANAB, GCLC, GLUL, GPATCH8, GPM6B, GPR183, GPX1, GPX3,
GSDMB, GSTM3, HBB, HBD, HMOX1, HSP90B1, HSPA13, IER2, IFI6, IGFBP6, IKZF1, IL15RA, IL6ST, IL7R, INPP4B, IRF7, ITGB4, JUNB, JUP, KCNN4, KCTD14, KDM5D, KIF3B, KRT18, KRT19,
KRT7, KRT8, LAPTM4B, LCN2, LGALS3BP, LSM5, LTBP3, LTF, LY6E, LY75, MAGEA3, MAGEA6, MAGEB2, MAGT1, MAMLD1, MAN2B1, MFGE8, MOCOS, MS4A3, MS4A4A, MT1F, MT1M, NAMPT, NDRG1, NNMT,
NPIPB3, NT5E, NUPR1, OLFM4, OLFML2A, ORM1, P2RX1, PAK1, PBXIP1, PDGFC, PELI2, PFKFB3, PHLDA2, PIGT, PIK3R1, PLAC8, PLAUR, PLEKHB1, PLOD2, PNKP, PPP1R15A, PPP6R3, PRAME, PRG2, PRKCSH,
PROM1, PRSS21, PTP4A3, PTX3, PUF60, RBKS, RCN1, RETREG1, RGS1, RGS16, RGS2, RIOK3, RLF, RNF11, RNF128, RTN1, SAMSN1, SCAND1, SERPINH1, SH3YL1, SLC12A8, SLC1A3, SLC22A5, SLC2A5, SLC2A9,
SLC30A1, SLC3A2, SLC43A3, SLC7A11, SOD2, SPINT2, SSR3, ST6GALNAC2, STMN2, SULF1, SUSD6, TCF7, TCN1, TF, TG, TGFB1, THAP12, TIMP3, TIPARP, TM4SF4, TMBIM6, TMEM158, TMEM165, TMEM63A, TNFRSF10B,
TNFRSF11B, TNFRSF21, TNFSF10, TNFSF4, TPD52L1, TRAF3IP2, TREM2, TRH, TRIP6, TSKU, TSPO, TSPYL2, TUBB6, UBR4, UFM1, VEGFA, VEGFC, VNN1, VTCN1, WASHC4, YIPF3, ZNF160, ZNF586
